Dexamethasone-1 mg/kg in Corn Oil-Rat-Liver-0.25d
Rattus norvegicus, Enrichr library DrugMatrix

Set type: genes differentially expressed in rat or human cells and tissues after a compound
Resource: https://ntp.niehs.nih.gov/drugmatrix/

Up-regulated or higher (301):
A2m, Aanat, Abcc2, Abtb2, Acaca, Ace, Adam10, Adh1c, Adra1b, Agt, Ahcy, Akap4, Akr1c14, Alb, Anapc2, Ang, Ap2b1, Apoa1, Apoc1, Apoe, Araf, ARD1, Arg1, Arl6ip5, Arrdc2,
Asic3, Aspa, Atad3a, Tat, Atp1a3, Atp1b1, Atp5f1d, Atp5mc1, Atp5mc2, Atp5mc3, Atp5mf, Atp5pb, Atp5po, Atp7b, B3gnt7, Banf1, Bzw1, C18h18orf32, C1h11orf58, C9h2orf69, Cacul1, Canx, Capn15, Capn9, Cbs,
Ccng1, Ccr5, Cdc45, Cdc50a, Cdo1, Ceacam9, Cfi, Chrna1, Chst10, Cidea, Cisd1, Cited4, Cmpk1, Cog2, Copb2, Copz1, Cox7b, Creb1, Cycs, Cyp1a1, Cyp2c6, Dapk1, Degs1, Dhdds, Uox,
Dohh, Dstn, Dusp2, Eef1b2, Eef1e1, Eif2s1, Eif2s2, Eif3g, Eif4a1, Eif4e2, Eif4g2, Etf1, Faap24, Fah, Fam98a, Fh, Fkbp5, Fmo3, Foxa3, Fth1, G3bp2, Gatad2b, Gdf15, Ghdc, Gnmt,
Gnpnat1, Gpha2, Gphn, Grpr, Gsta2, Hal, Hao2, Hmgcr, Hoga1, Hpn, Hprt1, Hrk, Hspa5, Hspa8, Hspb3, Hspe1, Iah1, Ibsp, Il6r, Inpp5b, Isyna1, Itih3, Jagn1, Katnbl1, Kcna2,
Kcnt1, Khk, Kmt2b, Lage3, Laptm4b, Ldlr, Leng9, LOC120101643, LOC679725, Lyve1, Manf, Mapk14, Marchf9, Mbd3, Mcrip2, Me1, Mgat3, Mrnip, Mrpl17, Mrps31, Mrps35, Mrps5, Mrps7, Msrb1, Mst1,
Mtch2, Mtus1, Muc17, Myd88, Myo9a, Naxe, Ncln, Ndufa3, Ndufa5, Ndufb7, Ndufb8, Ndufs7, Nedd8, Net1, Nlgn2, Nnt, Npm1, Nptxr, Nr0b2, Nradd, Nudt21, Nudt4, Olig1, Olr1, Orm1,
Osbpl9, P2rx2, P4ha2, P4hb, Pabir1, Pah, Pcna, Pcyt1a, Pdk1, Pecr, Peli1, Perp, Pfkfb1, Pgam1, Pgap6, Pip5k1c, Pkdcc, Pklr, Pld2, Pnpla2, Pola2, Polr2i, Pon1, Ppa1, Ppif,
Ppm1f, Ppp1r3c, Prpsap2, Psma6, Psmc5, Ptgis, Ptpn7, Pts, Pttg1ip, Rab5if, Rack1, Rai14, Ran, Ranbp1, Rbm25l1, Rbm8a, Rdh16, Reep6, Retreg1, Retsat, RGD1561181, RGD1563521, Rheb, Rpl10a, Rpl23,
Rpl29, Rpl32, Rpl6, Rps10, Rps11, Rps15, Rps17, Rps19, Rps3a, Rps6, Rpsa, Rrp7a, S100b, Samm50, Sars1, Sdf2l1, Sdhb, Sds, Sec22b, Sec31a, Sephs2, Serp1, Serpina3m, Serpina3n, Serpini2,
Sert1, Sfr1, Shmt2, Slc25a3, Slc2a2, Slc37a4, Slc40a1, Slc7a12, Slk, Slpi, Smad5, Spon2, Srm, Srrm2, Ssr3, Sstr2, Suclg1, Sult1a1, Tacr1, Timm17a, Timm23, Tln2, Tmed2, Tmem126a, Tmem41a,
Tmem50b, Tnf, Tnfrsf11b, Tnfrsf9, Tpt1, Trir, Trnt1, Tsku, Ttc13, Tuba1b, Tubb4b, Ube2g2, Ubqln1, Ugt2b15, Upb1, Uqcrh, Uso1, Usp2, Vamp4, Vdr, Vps33b, Vps51, Wdr12, Ybx1, Zfp354a,
Zp3

Down-regulated or lower (299):
Abcc6, Acaa1b, Acaa2, Acadm, Acadvl, Acat1, Acly, Acp2, Acsl1, Acsl4, Acta2, Adtrp, Agxt2, Ak2, Akr1a1, Akr7a3, Alad, Aldh3a2, Aldh6a1, Anapc11, Ankrd13c, Ankrd46, Anpep, Aox1, Apcs,
Apoa2, Apoa5, Arap1, Arhgef19, Asgr1, Azgp1, Baat, Bcap31, Bckdhb, Bkgd, C13h1orf115, C1qa, C1qb, C1qc, C2, C4bpa, C4bpb, Ca3, Carhsp1, Ccl6, Cdc42, Cdh1, Cela1, Cept1, Chmp5,
Churc1, Cldn3, Clpx, Clu, Cmbl, Cnppd1, Comt, Cops9, Cox5a, Cp, Cpb2, Cpt1a, Creg1, Crot, Csad, Cth, Ctsf, Ctsh, Cxcl12, Cxxc5, Cyb5a, Cyp1a2, Cyp2a2, Cyp2c11, Cyp2c22,
Cyp2e1, Cyp3a18, Cyp3a23-3a1, Cyp4f6, Cyp51, Cyp7a1, Cyp8b1, Dcxr, Ddc, Decr1, Depp1, Dhrs3, Diaph1, Dlc1, Dnase1l3, Dpp4, Dpys, Dram2, Echdc2, Eci3, Ehhadh, Ei24, Eif5, Enpep, Enpp3,
Ephx1, Ephx2, Erlin1, F10, Fabp1, Fabp7, Fads1, Fbxo9, Fcgrt, Fcna, Fetub, Fmo1, Furin, Fzd5, G0s2, G6pc1, Gadd45a, Gamt, Gars1, Gbe1, Gc, Gck, Gckr, Gclm, Gda,
Glod5, Glul, Grhpr, Gstm1, Gsta3, Gstt3, Gucy1b2, Haao, Hacl1, Hadh, Hadhb, Hexa, Hmgcs1, Hnrnpm, Hrg, Hsd17b2, HSD3B, Icam1, Idi1, Il1rap, Isca2, Itih4, Kank1, Kat2b, Kgd4, Pnp,
Kmo, Kynu, Lamp2, Lamtor2, Lcat, Ldha, Ldhal1, Lipc, Lrp1, Map2k5, Marchf6, Mbl1, Mgat4b, Mgmt, Mgst1, Mif, Mpc1, Mpst, Mrpl28, Mrps23, Msmo1, Mtarc2, Mvd, Nfe2l2, Nfib,
Ninj1, Nipsnap3a, Nme3, Npc2, Nr1h3, Nr1h4, Nr1i2, Nrep, Nsdhl, Nupr1, Oaf, Os9, Osgin1, Otc, Pacc1, Pbld1, Pdia4, Pdia5, Pemt, Pex5, Pgcka1, Pgrmc2, Pigr, Pkig, Plekhb1,
Plg, Plpp3, Pmvk, Pnrc1, Polg2, Pon2, Ppcs, Ppdpf, Prdx4, Prelid1, Prkd3, Prodh2, Prph, Psmb3, Psmc2, Psme2, Puf60, Pxmp2, Pyroxd2, Rab11a, Rab17, Rab29, Rarres2, Rbis, Rida,
Rmnd5a, Rnase4, Rnf128, Rnls, Rpl12, Rpl39, Rps20, Sar1b, Sdc2, Sdf4, Selenop, Septin9, Serpina10, Serpina3c, Serpind1, Serping1, Sf3b2, Shfl, Sigmar1, Slc10a1, Slc19a2, Slc22a1, Slc22a18, Slc22a7, Slc25a25,
Slc25a30, Slc27a2, Slc39a8, Slc6a13, Slco2b1, Smim14, Smpd1, Sod1, Sod2, Sparc, Spp2, Srd5a1, St3gal6, Stac3, Stbd1, Stmn1, Stmp1, Stradb, SULT1C1, Sult1e1, Sypl1, Tars1, Tfrc, Tmem150a, Tmem176a,
Tmem218, Tmem256, Tram1, Tsc22d1, Tsen34, Tspan12, Txn1, Txnip, Tyrobp, Ubl3, Ugdh, Ugp2, Urah, Urod, Use1, Vegfa, Vmp1, Vtn, Wbp1l, Xylb, Yipf1, Zfand6, Zfp36l1
